Set: Perturb_11407_KD_HNRNPM_SRP143499
Species: Homo sapiens
Database: Harmonizome dataset PerturbAtlas Signatures of Differentially Expressed Genes for Gene Perturbations
Description: KD perturbation targeting HNRNPM in LNCaP cell line (Study accession: SRP143499) (PerturbAtlas)
Set type: gene perturbation
Association: gene-gene perturbation associations by differential expression of gene A following perturbation of gene B
Measurement: gene expression by RNA-seq

Increased expression (100):
- DSG1 (desmoglein 1)
- RMC1 (regulator of MON1-CCZ1)
- MIA3 (MIA SH3 domain ER export factor 3)
- UBE2N (ubiquitin conjugating enzyme E2 N)
- POU2AF3 (POU class 2 homeobox associating factor 3)
- CYREN (cell cycle regulator of NHEJ)
- GNB1L (G protein subunit beta 1 like)
- EMG1 (EMG1 N1-specific pseudouridine methyltransferase)
- NPB (neuropeptide B)
- ACSS3 (acyl-CoA synthetase short chain family member 3)
- COL5A1 (collagen type V alpha 1 chain)
- SYT4 (synaptotagmin 4)
- UQCC6 (ubiquinol-cytochrome c reductase complex assembly factor 6)
- CDH4 (cadherin 4)
- GNAI1 (G protein subunit alpha i1)
- CRLF1 (cytokine receptor like factor 1)
- TCP11L1 (t-complex 11 like 1)
- IDUA (alpha-L-iduronidase)
- TMEM63B (transmembrane protein 63B)
- CENPP (centromere protein P)
- SIAH1 (siah E3 ubiquitin protein ligase 1)
- TBC1D16 (TBC1 domain family member 16)
- MTERF4 (mitochondrial transcription termination factor 4)
- MTREX (Mtr4 exosome RNA helicase)
- ANKS1B (ankyrin repeat and sterile alpha motif domain containing 1B)
- MMACHC (metabolism of cobalamin associated C)
- ELF3 (E74 like ETS transcription factor 3)
- MRNIP (MRN complex interacting protein)
- ANKRD61 (ankyrin repeat domain 61)
- SH3D19 (SH3 domain containing 19)
- TBPL1 (TATA-box binding protein like 1)
- PRH1 (proline rich protein HaeIII subfamily 1)
- CLVS1 (clavesin 1)
- CDK2AP1 (cyclin dependent kinase 2 associated protein 1)
- PTRH2 (peptidyl-tRNA hydrolase 2)
- ACSBG1 (acyl-CoA synthetase bubblegum family member 1)
- SLC4A4 (solute carrier family 4 member 4)
- DIPK2B (divergent protein kinase domain 2B)
- CSNK1D (casein kinase 1 delta)
- B3GALNT2 (beta-1,3-N-acetylgalactosaminyltransferase 2)
- OVCH2 (ovochymase 2)
- BEST1 (bestrophin 1)
- DNAJC24 (DnaJ heat shock protein family (Hsp40) member C24)
- FAR2 (fatty acyl-CoA reductase 2)
- GLIPR1 (GLI pathogenesis related 1)
- TCP1 (t-complex 1)
- ATP5IF1 (ATP synthase inhibitory factor subunit 1)
- SNX22 (sorting nexin 22)
- MINDY1 (MINDY lysine 48 deubiquitinase 1)
- STAG3 (STAG3 cohesin complex component)
- SPATA21 (spermatogenesis associated 21)
- TRMT13 (tRNA methyltransferase 13)
- DCAF17 (DDB1 and CUL4 associated factor 17)
- GPRC5B (G protein-coupled receptor class C group 5 member B)
- ATG7 (autophagy related 7)
- SFT2D3 (SFT2 domain containing 3)
- SRR (serine racemase)
- GLP1R (glucagon like peptide 1 receptor)
- C1orf167 (chromosome 1 open reading frame 167)
- DOP1A (DOP1 leucine zipper like protein A)
- ATP6V1C2 (ATPase H+ transporting V1 subunit C2)
- GRIN2C (glutamate ionotropic receptor NMDA type subunit 2C)
- ADAMTS1 (ADAM metallopeptidase with thrombospondin type 1 motif 1)
- RAB6C (RAB6C, member RAS oncogene family)
- NUP88 (nucleoporin 88)
- LRBA (LPS responsive beige-like anchor protein)
- MSH3 (mutS homolog 3)
- DNAJB7 (DnaJ heat shock protein family (Hsp40) member B7)
- TNPO1 (transportin 1)
- SPC24 (SPC24 component of NDC80 kinetochore complex)
- TCHP (trichoplein keratin filament binding)
- ANAPC11 (anaphase promoting complex subunit 11)
- ARHGAP5 (Rho GTPase activating protein 5)
- DIPK1A (divergent protein kinase domain 1A)
- POLQ (DNA polymerase theta)
- GLRX5 (glutaredoxin 5)
- NRDE2 (NRDE-2, necessary for RNA interference, domain containing)
- IQCK (IQ motif containing K)
- FCHSD1 (FCH and double SH3 domains 1)
- CNTD1 (cyclin N-terminal domain containing 1)
- CNNM2 (cyclin and CBS domain divalent metal cation transport mediator 2)
- PLTP (phospholipid transfer protein)
- FADS1 (fatty acid desaturase 1)
- VWA1 (von Willebrand factor A domain containing 1)
- RNPEP (arginyl aminopeptidase)
- KIF9 (kinesin family member 9)
- CIRBP (cold inducible RNA binding protein)
- MAST2 (microtubule associated serine/threonine kinase 2)
- AMD1 (adenosylmethionine decarboxylase 1)
- METTL5 (methyltransferase 5, N6-adenosine)
- B3GNT4 (UDP-GlcNAc:betaGal beta-1,3-N-acetylglucosaminyltransferase 4)
- MROH1 (maestro heat like repeat family member 1)
- PSMG4 (proteasome assembly chaperone 4)
- CERT1 (ceramide transporter 1)
- SLC7A6OS (solute carrier family 7 member 6 opposite strand)
- ETFRF1 (electron transfer flavoprotein regulatory factor 1)
- RASGRF2 (Ras protein specific guanine nucleotide releasing factor 2)
- DHX32 (DEAH-box helicase 32 (putative))
- RCC1L (RCC1 like)
- FASN (fatty acid synthase)

Decreased expression (100):
- POLR3H (RNA polymerase III subunit H)
- PAQR3 (progestin and adipoQ receptor family member 3)
- ZNF135 (zinc finger protein 135)
- DDX11 (DEAD/H-box helicase 11)
- THBS1 (thrombospondin 1)
- SPATA1 (spermatogenesis associated 1)
- WDR33 (WD repeat domain 33)
- ASB14 (ankyrin repeat and SOCS box containing 14)
- USP3 (ubiquitin specific peptidase 3)
- CFAP126 (cilia and flagella associated protein 126)
- WIPI1 (WD repeat domain, phosphoinositide interacting 1)
- ZNF337 (zinc finger protein 337)
- ITGB1BP1 (integrin subunit beta 1 binding protein 1)
- FKRP (fukutin related protein)
- MACROH2A1 (macroH2A.1 histone)
- BOLA1 (bolA family member 1)
- GLRX2 (glutaredoxin 2)
- SIK2 (salt inducible kinase 2)
- SCLT1 (sodium channel and clathrin linker 1)
- PTGFR (prostaglandin F receptor)
- NR2C2 (nuclear receptor subfamily 2 group C member 2)
- BAG2 (BAG cochaperone 2)
- CCDC159 (coiled-coil domain containing 159)
- LOC338667
- RBM4B (RNA binding motif protein 4B)
- PLXDC1 (plexin domain containing 1)
- ATP4B (ATPase H+/K+ transporting subunit beta)
- ANKH (ANKH inorganic pyrophosphate transport regulator)
- MXRA8 (matrix remodeling associated 8)
- AMDHD2 (amidohydrolase domain containing 2)
- ZNF562 (zinc finger protein 562)
- ICA1 (islet cell autoantigen 1)
- RGL4 (ral guanine nucleotide dissociation stimulator like 4)
- HNRNPM (heterogeneous nuclear ribonucleoprotein M)
- EIF2AK2 (eukaryotic translation initiation factor 2 alpha kinase 2)
- SCAI (suppressor of cancer cell invasion)
- FMNL3 (formin like 3)
- PPIL2 (peptidylprolyl isomerase like 2)
- H1-4 (H1.4 linker histone, cluster member)
- DIS3L (DIS3 like exosome 3'-5' exoribonuclease)
- STK17A (serine/threonine kinase 17a)
- SIAE (sialic acid acetylesterase)
- ITPR3 (inositol 1,4,5-trisphosphate receptor type 3)
- METRN (meteorin, glial cell differentiation regulator)
- ERI2 (ERI1 exoribonuclease family member 2)
- CRYZ (crystallin zeta)
- DNAJC9 (DnaJ heat shock protein family (Hsp40) member C9)
- ZBTB45 (zinc finger and BTB domain containing 45)
- RFFL (ring finger and FYVE like domain containing E3 ubiquitin protein ligase)
- SLC13A4 (solute carrier family 13 member 4)
- RECQL (RecQ like helicase)
- LRRC8E (leucine rich repeat containing 8 VRAC subunit E)
- ZC3H14 (zinc finger CCCH-type containing 14)
- LDLRAD2 (low density lipoprotein receptor class A domain containing 2)
- ALX3 (ALX homeobox 3)
- MZF1 (myeloid zinc finger 1)
- COX11 (cytochrome c oxidase copper chaperone COX11)
- AVIL (advillin)
- FAM184B (family with sequence similarity 184 member B)
- OXCT1 (3-oxoacid CoA-transferase 1)
- FBXO25 (F-box protein 25)
- SLC26A1 (solute carrier family 26 member 1)
- TMEM8B (transmembrane protein 8B)
- MXRA7 (matrix remodeling associated 7)
- PEX10 (peroxisomal biogenesis factor 10)
- COL10A1 (collagen type X alpha 1 chain)
- RAB40A (RAB40A, member RAS oncogene family)
- DPAGT1 (dolichyl-phosphate N-acetylglucosaminephosphotransferase 1)
- TIGD7 (tigger transposable element derived 7)
- AP1G2 (adaptor related protein complex 1 subunit gamma 2)
- GRIN3A (glutamate ionotropic receptor NMDA type subunit 3A)
- H1-2 (H1.2 linker histone, cluster member)
- AMN1 (antagonist of mitotic exit network 1 homolog)
- TNNI1 (troponin I1, slow skeletal type)
- CEMIP (cell migration inducing hyaluronidase 1)
- PSMC1 (proteasome 26S subunit, ATPase 1)
- GCC2 (GRIP and coiled-coil domain containing 2)
- ACKR4 (atypical chemokine receptor 4)
- TRIM7 (tripartite motif containing 7)
- VASH1 (vasohibin 1)
- SEPTIN2 (septin 2)
- PKMYT1 (protein kinase, membrane associated tyrosine/threonine 1)
- PELI3 (pellino E3 ubiquitin protein ligase family member 3)
- MMS19 (MMS19 cytosolic iron-sulfur assembly component)
- RNF24 (ring finger protein 24)
- ACAP1 (ArfGAP with coiled-coil, ankyrin repeat and PH domains 1)
- JTB (jumping translocation breakpoint)
- GARS1 (glycyl-tRNA synthetase 1)
- C12orf76 (chromosome 12 open reading frame 76)
- ZNF717 (zinc finger protein 717)
- ERAP1 (endoplasmic reticulum aminopeptidase 1)
- POLR1B (RNA polymerase I subunit B)
- SLC46A1 (solute carrier family 46 member 1)
- ASPG (asparaginase)
- MARCHF1 (membrane associated ring-CH-type finger 1)
- SLC7A11 (solute carrier family 7 member 11)
- PPP1R16A (protein phosphatase 1 regulatory subunit 16A)
- SLC39A1 (solute carrier family 39 member 1)
- SLC5A2 (solute carrier family 5 member 2)
- LTB4R2 (leukotriene B4 receptor 2)
